GSE106148 Ctrl-vs-Type1Diabetes Hs Islet
Homo sapiens, Enrichr library Diabetes Perturbations GEO 2022

Study: GSE106148
Set type: genes differentially expressed in disease samples or models against controls
Resource: https://appyters.maayanlab.cloud/#/Gene_Expression_T2D_Signatures

Down-regulated or lower (152):
HKDC1, FOXC1, PLA2G1B, NIPAL4, TTC9B, KDR, PNLIP, VEGFC, PKD1L1, RASGRP2, EVPLL, MTFR2, FAM209A, CPA1, TM4SF1, SERPING1, GSTA1, KRT7, PKD2L1, LCP1, ASB2, SPINK1, IL12A, MMP2, CLPS,
ICAM5, CXCL1, CXCL9, CLVS2, IFITM10, GBP1, REG3A, NPIPA8, CCDC177, GP2, TMEM132C, SYNC, HSPA6, TFPI2, CXCL12, HCLS1, OLFM4, CHRNA4, OSM, KIR2DL1, PLEKHF1, ACTBL2, OIT3, GPRC5B, CCDC85B,
SYCN, REG1A, SFT2D3, EGFR, SPI1, AMY2A, PLA2G4A, CELA2B, HHEX, AMPD1, TGFBR2, MXRA5, GOLGA6D, TACSTD2, FOSL1, CEL, EFEMP1, CD3E, TTLL8, LRP4, ETS2, REG3G, LCP2, ENC1, CAPSL,
LALBA, CT55, AQP12B, CTAGE6, NPAS1, VIT, PRSS36, SH3BP4, CXCL8, UBD, PRSS2, LIF, DOCK2, EPHA2, SLC45A3, NLRP7, GPC4, PRSS1, IL1A, RNASE2, STX11, HLA-DRB1, MYH15, RPL10L, PNLIPRP2,
SRMS, AMIGO3, CTRB1, IKZF1, WDR49, SYN2, SERPINA3, ID3, GBP2, LAPTM5, ADORA3, CD274, CXCL2, EDAR, ARL14, LCN2, LYVE1, SLC10A6, GATA4, CTRB2, GYS2, TMEM171, SELE, TIGD3, PMEPA1,
CPA2, PANX2, CREB5, SLC28A3, TMIGD1, FAM131B, CCNB2, TRIM74, HLA-DRA, PELI1, USP50, PTGDS, FKBP1C, CLDN1, SLAMF9, TAF7L, IL18RAP, CCL20, CELA3A, TNFRSF12A, PPP3R2, ICAM1, PHLDA2, LIMS4, EPS8L3,
HPD, CCL2
